Organism: Homo sapiens
Source: Harmonizome dataset CMAP Signatures of Differentially Expressed Genes for Small Molecules
Set type: small molecule perturbation
Association: gene-small molecule associations by differential expression of gene following small molecule perturbation
Measurement: gene expression by microarray

Increased expression (99):
FKBP5 ADORA3 KHK CCNA1 MPDZ PER1 RIPOR2 MT1X CDH6 HTR1B ITPKA CTNS DNAJB12 CSNK1E AGTR2 FOXO1 GOSR2 PSMD5 PIP MCM3AP VSIG4 CCL16 NMT2 AMDHD2 SH2D4A
MAFB TMT1A MT1HL1 TACR1 SLC6A12 TLR2 KRT33A FER1L4 LAMB3 LRRK1 KLF9 CEBPD ALS2CL SCN10A GNB1L PDLIM4 SOCS1 KLF12 TULP1 LPL OVGP1 OLAH MT2A VNN1 ARHGEF26
DKK3 IL24 CD80 ABHD2 RHOH AREG TONSL SLC11A1 SLAMF1 CPM SIX3 IL1R1 IL13RA1 CHI3L2 PPT2 CSGALNACT1 GNLY CCL20 KCNMB4 IL1R2 IL27RA CABP2 ISG20 LOC202181 SPTLC2
DUSP1 BIN1 CD163 DAPK1 ANO2 DLC1 MT1G SDC2 FPR1 ELMO3 ZBTB16 HPGD MT1E ITIH2 PRKAR2B TEK TSC22D3 THBS1 DKK2 MMP7 FLT3 RMND5B CRISPLD2 ACSL1

Decreased expression (99):
- ADA2 (adenosine deaminase 2)
- ADM (adrenomedullin)
- ANKZF1 (ankyrin repeat and zinc finger peptidyl tRNA hydrolase 1)
- APBB1IP (amyloid beta precursor protein binding family B member 1 interacting protein)
- ARG1 (arginase 1)
- ASPSCR1 (ASPSCR1 tether for SLC2A4, UBX domain containing)
- ATF3 (activating transcription factor 3)
- ATP8B2 (ATPase phospholipid transporting 8B2)
- BEND5 (BEN domain containing 5)
- BHLHE40 (basic helix-loop-helix family member e40)
- BNIP3 (BCL2 interacting protein 3)
- CA5BP1 (carbonic anhydrase 5B pseudogene 1)
- CBL (Cbl proto-oncogene)
- CCL2 (C-C motif chemokine ligand 2)
- CD83 (CD83 molecule)
- CDCP1 (CUB domain containing protein 1)
- CDKN1A (cyclin dependent kinase inhibitor 1A)
- CORT (cortistatin)
- CXCL8 (C-X-C motif chemokine ligand 8)
- DNAJC28 (DnaJ heat shock protein family (Hsp40) member C28)
- EGR2 (early growth response 2)
- ENO2 (enolase 2)
- FAM53C (family with sequence similarity 53 member C)
- FCGR2B (Fc gamma receptor IIb)
- FILIP1L (filamin A interacting protein 1 like)
- GABRA4 (gamma-aminobutyric acid type A receptor subunit alpha4)
- GEMIN8 (gem nuclear organelle associated protein 8)
- GPR18 (G protein-coupled receptor 18)
- GPR19 (G protein-coupled receptor 19)
- GSDMD (gasdermin D)
- H3C8 (H3 clustered histone 8)
- HCAR3 (hydroxycarboxylic acid receptor 3)
- HERC6 (HECT and RLD domain containing E3 ubiquitin protein ligase family member 6)
- HILPDA (hypoxia inducible lipid droplet associated)
- HYMAI (hydatidiform mole associated and imprinted)
- ICAM4 (intercellular adhesion molecule 4 (Landsteiner-Wiener blood group))
- IL1B (interleukin 1 beta)
- ITGA10 (integrin subunit alpha 10)
- KCNMB3 (potassium calcium-activated channel subfamily M regulatory beta subunit 3)
- KCNS1 (potassium voltage-gated channel modifier subfamily S member 1)
- KDM3A (lysine demethylase 3A)
- KIF24 (kinesin family member 24)
- KLF10 (KLF transcription factor 10)
- KPTN (kaptin, actin binding protein)
- LIMD2 (LIM domain containing 2)
- LRP3 (LDL receptor related protein 3)
- LTC4S (leukotriene C4 synthase)
- LZTR1 (leucine zipper like post translational regulator 1)
- MCRS1 (microspherule protein 1)
- MFSD6 (major facilitator superfamily domain containing 6)
- MON1B (MON1 vesicular trafficking associated B)
- MYO1E (myosin IE)
- NCS1 (neuronal calcium sensor 1)
- NDRG1 (N-myc downstream regulated 1)
- NEDD9 (neural precursor cell expressed, developmentally down-regulated 9)
- NLK (nemo like kinase)
- NOD2 (nucleotide binding oligomerization domain containing 2)
- P4HA1 (prolyl 4-hydroxylase subunit alpha 1)
- PANX1 (pannexin 1)
- PEX26 (peroxisomal biogenesis factor 26)
- PFKFB3 (6-phosphofructo-2-kinase/fructose-2,6-biphosphatase 3)
- PGP (phosphoglycolate phosphatase)
- PHACTR1 (phosphatase and actin regulator 1)
- PLEK (pleckstrin)
- PLOD2 (procollagen-lysine,2-oxoglutarate 5-dioxygenase 2)
- PNOC (prepronociceptin)
- PPFIA4 (PPFI scaffold protein A4)
- PTGS2 (prostaglandin-endoperoxide synthase 2)
- RAB11FIP1 (RAB11 family interacting protein 1)
- RCAN3 (regulator of calcineurin 3)
- RGS13 (regulator of G protein signaling 13)
- RGS16 (regulator of G protein signaling 16)
- RGS2 (regulator of G protein signaling 2)
- RHOBTB2 (Rho related BTB domain containing 2)
- RNF122 (ring finger protein 122)
- RTL8A (retrotransposon Gag like 8A)
- SLC25A10 (solute carrier family 25 member 10)
- SLC2A3 (solute carrier family 2 member 3)
- SLC2A5 (solute carrier family 2 member 5)
- SLC9A1 (solute carrier family 9 member A1)
- SPATS2 (spermatogenesis associated serine rich 2)
- STAG3L4 (STAG3 cohesin complex component like 4 (pseudogene))
- STX11 (syntaxin 11)
- TAB1 (TGF-beta activated kinase 1 (MAP3K7) binding protein 1)
- TAS2R10 (taste 2 receptor member 10)
- TESK2 (testis associated actin remodelling kinase 2)
- TM7SF2 (transmembrane 7 superfamily member 2)
- TMEM45A (transmembrane protein 45A)
- TPBG (trophoblast glycoprotein)
- TRDMT1 (tRNA aspartic acid methyltransferase 1)
- TRIM36 (tripartite motif containing 36)
- ULBP2 (UL16 binding protein 2)
- ULK1 (unc-51 like autophagy activating kinase 1)
- VCPIP1 (valosin containing protein interacting protein 1)
- ZHX2 (zinc fingers and homeoboxes 2)
- ZNF280B (zinc finger protein 280B)
- ZNF395 (zinc finger protein 395)
- ZNF654 (zinc finger protein 654)
- ZSCAN31 (zinc finger and SCAN domain containing 31)

Gene list: etynodiol-3102
